Gene set: MCF7 MK-0752 10UM 24H
Species: Homo sapiens
Database: Enrichr library Sciplex Drug Perturbation Signatures 2025
Set type: genes differentially expressed after treatment with a drug or compound
Resource: https://jaspar.elixir.no/

Up-regulated or higher (497):
ABAT, ABCA12, ABHD2, ABHD3, ABI2, ABR, ABTB2, ADAMTS19, ADCY1, ADCY9, AFF4, AGR2, AHSA1, AKAP8L, AKAP9, ALCAM, ALG5, AMMECR1, ANKLE2, ANKS1B, APP, AREG, ARHGAP10, ARHGAP24, ARHGAP35,
ARID2, ARID4A, ARID4B, ARMC9, ATF7IP2, ATG10, ATOSA, ATP2A3, ATP5F1B, ATP6V1A, ATP6V1D, ATRNL1, AUP1, B3GALNT1, B4GALT5, BAZ2B, BBS4, BCAS1, BCAS3, BCAS4, BCL2, BLVRB, BPTF, BRAF, BRIP1,
CADM1, CALCR, CARMIL1, CC2D1A, CCDC125, CCDC170, CCDC186, CCDC91, CCSER2, CCT4, CD109, CD47, CD63, CDC42SE1, CELSR2, CEMIP2, CEP104, CEP15, CERS2, CFAP161, CHD4, CHD6, CHPF, CHSY1, CKAP4,
CLCN7, CLDN3, CNKSR3, CNNM2, COG5, COL12A1, COMT, COP1, COPA, COPB2, CRADD, CRCP, CREB3L1, CREBBP, CSAD, CSDE1, CTBP2, DAG1, DAND5, DCAF10, DDI2, DDX46, DENND6A, DEPTOR, DESI2,
DGKD, DHX9, DICER1, DIP2C, DLC1, DMTF1, DMXL1, DNAJC15, DNAJC3, DNMBP, DOC2A, DOP1A, DPH6, DRAM1, DSCAM, DST, ECT2, EEIG1, EHD1, EHMT1, ELAPOR1, ELF3, ELOF1, ELOVL2, ELOVL6,
ELP2, EMC3, EPB41L1, ERBB3, ERBB4, ERBIN, ERGIC1, ERMP1, ERRFI1, ESR1, EVL, EYA3, EZH1, F11R, FAM120AOS, FBH1, FBP1, FBXL17, FBXW7, FDPS, FHIT, FIGN, FKBP8, FLNB, FOXP1,
FXYD3, FYCO1, GAB2, GALNT3, GAN, GAPVD1, GART, GATA3, GATAD2B, GDNF, GIGYF2, GIPC1, GLCCI1, GNAS, GOLGA4, GOLGB1, GPC6, GPHRA, GPSM2, GRAMD2B, GREB1, GRINA, GSPT1, GTF2IRD2B, GXYLT1,
H2AC6, H2AZ2, HDLBP, HECTD1, HELZ, HERC1, HID1, HIF1A, HIPK2, HMGCS1, HS6ST1, HSPA5, ICA1, IGF1R, IGFBP4, IGSF1, IGSF3, IL6ST, ILKAP, INO80D, INSIG1, INTS3, INTS6, IP6K2, ITGB5,
ITPR2, ITPRID2, JAK2, JARID2, JTB, JUND, KANSL3, KAT6B, KDELR1, KIAA1549, KLHL42, KMT2C, KRT19, KYAT1, LAPTM4B, LARGE1, LMAN2, LMTK2, LRMDA, LRRC28, LUC7L, LURAP1L, LY6E, MACF1, MAL2,
MALRD1, MAML3, MAN2A1, MAP4K3, MARCHF7, MAST4, MAU2, MAVS, MBNL2, MBOAT2, MBTD1, MED13, MELK, METTL9, MGAT4A, MIA2, MIPOL1, MLPH, MMAB, MORC3, MPP2, MSI2, MSL2, MUC16, MUSK,
MXD4, MYADM, MYCBP2, MYO15B, MYO5C, MYO9A, MYOF, N4BP2L2, NAALADL2, NAT8, NAV3, NBAS, NCAM2, NCOA1, NDC80, NDUFA1, NDUFB9, NDUFS1, NECAB1, NEMF, NFIB, NINJ1, NIPBL, NLK, NOS1AP,
NPY1R, NQO2, NR2F2, NRP1, NSD1, NSD2, NT5C2, NXNL2, OPHN1, OSBPL8, OSGIN2, PARD6B, PBX1, PCCA, PCYOX1, PDIA3, PEDS1, PGAP6, PGR, PHF20, PHF21A, PHF3, PI4KA, PIK3C2A, PKIB,
PKN1, PLCB4, PLEKHA5, PLXDC2, PNPLA8, POLR2B, PPM1B, PPM1D, PPM1E, PPP2R2C, PREX1, PRICKLE2, PRLR, PRPF39, PRRT3, PRXL2A, PSEN1, PSMG2, PTPRF, PTPRG, QRICH1, RABEP1, RAD23A, RAD51B, RAD9A,
RALGAPA2, RANBP9, RAPGEF1, RAPGEF2, RASSF8, RBL1, RBM33, RETREG2, RFWD3, RGS6, RHOB, RIC8B, RIGI, RNF11, RNF130, RNF213, ROCK1, RPL7, RPN1, RPS2, RPS27, RPS5, RPS7, RPSA, RSL24D1,
RXRA, S100PBP, SCAF11, SCD, SDK1, SEC62, SECISBP2, SECISBP2L, SEL1L, SELENON, SENP2, SETD1B, SFMBT2, SFXN2, SH3D19, SIAH2, SIPA1L1, SLC12A2, SLC1A2, SLC1A5, SLC25A24, SLC2A1, SLC31A1, SLC35B2, SLC35F6,
SLC38A1, SLC38A2, SLC39A6, SLC44A2, SLC6A14, SLC6A6, SLC75A1, SLC7A2, SLC9A2, SMARCA4, SMARCB1, SMC6, SMG9, SMIM14, SPCS3, SPDEF, SPIRE1, SPOP, SPRED2, SPTSSB, SQLE, SREBF1, SRRM1, SRSF3, ST6GALNAC2,
ST8SIA4, ST8SIA6, STARD10, STARD13, STC2, STIL, STK24, STK38, STK4, STRN3, STX16, STX8, SUCO, SUGP2, SULF2, SVIL, SYNE2, SYNJ2BP, SYT10, SYTL2, SYTL4, TAOK1, TBC1D5, TBC1D9, TBX2,
TENM3, TERF2IP, TFF3, THSD4, TLN2, TM7SF3, TMBIM6, TMC4, TMCC1, TMED3, TMEM164, TMEM229B, TMEM245, TMEM41B, TMEM64, TMPRSS4, TNKS2, TNPO3, TOB1, TOGARAM1, TOP6BL, TOR1B, TRAPPC8, TRIM33, TRIP11,
TRPM7, TSPAN14, TSPAN15, TTC39A, TTC6, TXNIP, UBE2B, UBE2I, UBE2R2, UBE3B, UBE4B, UGCG, UNK, UPF3B, USP15, USP32, USP43, USP48, USP8, VAV3, VEPH1, VPS13C, VPS45, WASHC4, XBP1,
YIPF4, YLPM1, ZBTB38, ZC3HAV1, ZDHHC20, ZDHHC3, ZER1, ZFC3H1, ZFX, ZHX2, ZKSCAN1, ZMYM5, ZMYND8, ZNF106, ZNF346, ZNF429, ZNF675, ZNF91, ZNFX1, ZNRF1, ZNRF2, ZYG11B

Down-regulated or lower (500):
ACTG1, ACTR3, ADAR, ADGRG6, AGO2, AGTPBP1, AK1, AKAP13, ANAPC16, ANK3, ANKFY1, ANKIB1, ANKRD28, ANLN, AOPEP, AP2B1, AP2M1, AP3B1, APBB2, APOD, APPBP2, ARHGAP11B, ARHGAP12, ARID1A, ARL15,
ARTN, ASH1L, ATAD2, ATF7IP, ATP1A4, ATP9A, ATXN1, B4GALT1, BABAM2, BARD1, BAZ1A, BICDL1, BID, BLTP1, BMP7, BMPR2, BRCA1, BTBD7, CACNG4, CALR, CAMK1D, CAMKMT, CAPZB, CASK, CAV1,
CBX5, CCND1, CCNY, CCSER1, CCT5, CDC42, CDC42BPB, CDC73, CDK8, CDT1, CDYL, CELF1, CEP128, CHCHD2, CHCHD3, CHD1, CHLSN, CLIC4, CLSTN1, CLTC, CMIP, CMSS1, CNOT10, CNOT4, COBLL1,
COL4A5, COMMD10, COPB1, COX6C, CPA6, CPLANE1, CPT1A, CSE1L, CSPP1, CTNNA1, CTNND2, CTSD, CYB561, DAAM1, DAPK3, DCAF7, DDB2, DDX56, DDX6, DHX40, DLG1, DLG5, DNAJC2, DNM2, DOCK4,
DSPP, DSTN, DSTYK, DYNC1H1, ECE1, EDF1, EEF1A2, EEIG2, EIF3H, EIF3I, EIF4B, EIF4G2, EIF5AL1, ELF4, ENO1, EP400, EPHA4, EPHB4, EPN2, ESRP1, ESYT1, EXOC6B, EXT1, EYA2, EZR,
FAF1, FAU, FCHO2, FCHSD2, FGD4, FLNA, FNDC3A, FNDC3B, FOXK1, FOXK2, FOXO1, FRMD5, G3BP2, GABPB1, GALNT10, GANAB, GAPDH, GFRA1, GK5, GMDS, GNA14, GOLGA2, GPATCH8, GRAMD1A, GRB2,
GRHL2, GTF2IRD1, H3-3B, HEATR6, HECTD4, HIVEP1, HLCS, HM13, HMGB1, HMGN1, HNRNPF, HNRNPK, HPCAL1, HS6ST3, HSP90AA1, HSP90AB1, HSPA9, HSPB1, HSPH1, HUWE1, IARS1, IFI6, ILF2, IMMT, INPP4B,
INTS2, IP6K1, IPO7, IQGAP1, IRS1, ITGA2, ITGAV, ITGB1, ITPK1, IVD, JAK1, JMJD1C, JPT1, JUP, KDM5B, KIF13A, KIF14, KIF1B, KIF3B, KIF4A, KRT18, KRT8, KRT80, KYNU, LAPTM4A,
LARP1, LDLRAD3, LDLRAD4, LGALS3BP, LIN52, LITAF, LOC102724023, LPP, LRCH1, LRIF1, LRP1B, LYPD6B, MAGI3, MAP2K4, MAP3K1, MAP3K20, MAP4K4, MARCHF5, MAST2, MB21D2, MBNL1, MCM10, MCM7, MED12L, MED27,
METTL15, METTL2A, MGA, MIDEAS, MIS18BP1, MLLT3, MREG, MRPL13, MRTFA, MYBL2, MYH9, MYO1B, MYO1E, MYO5A, N4BP3, NACC1, NCK1, NCOA3, NDUFV3, NF1, NFATC2IP, NFATC3, NFX1, NGLY1, NHERF1,
NHP2, NHS, NIPSNAP1, NLN, NME1, NOLC1, NOP58, NOTCH3, NRCAM, NRIP1, NSMCE2, NUMB, NUP214, NVL, OLA1, OS9, PA2G4, PAFAH1B1, PAN3, PARK7, PAWR, PCDH7, PCNX2, PCSK6, PDIA6,
PDLIM7, PDS5A, PDXK, PFKFB3, PFKP, PFN1, PGCKA1, PHACTR2, PHYKPL, PIEZO1, PKM, PKN2, PLXNA4, PMEPA1, PMS1, POLA2, POLK, POLR1A, POLR2L, POM121, POTEF, PPFIA1, PPM1G, PPP1R12A, PPP6R3,
PRKAR1B, PRKCA, PRKD2, PRKDC, PRKRIP1, PROC, PROSER2, PRR11, PRR14L, PSMA5, PSMD12, PSPC1, PTBP3, PTGES2, PTGES3, PTGFRN, PTPN11, PTPN2, PTPRE, PTRH2, PUM1, QKI, RAB11FIP3, RAB22A, RANBP17,
RBM10, RBMS1, RC3H2, RCC1, RCOR1, RERE, RGS3, RHOBTB3, RHPN2, RLF, RMND5B, RNF149, RNF168, RNF216, RNGTT, RPL19, RPL23A, RPL28, RPL30, RPL32, RPL35, RPL37, RPL4, RPL7A, RPLP0,
RPLP1, RPLP2, RPS15, RPS16, RPS17, RPS19, RPS23, RPS6, RREB1, RRP1B, RSRC1, RTF2, RTN4, S100A10, SACK1B, SASH1, SCAI, SCAPER, SCCPDH, SCD5, SEC16A, SEC23A, SEMA3C, SEPTIN11, SEPTIN6,
SERBP1, SERINC1, SETD3, SETX, SHISA9, SIK3, SIL1, SIN3A, SIPA1L2, SKIL, SLC16A6, SLC24A3, SLC30A6, SLC4A7, SLCO3A1, SMAD3, SMURF1, SMYD3, SND1, SNRPD2, SOX4, SP3, SPECC1, SPTBN1, SPTLC2,
SQSTM1, SRGAP2, SRPK2, SRSF10, STAT1, SYAP1, SYT12, TAF1, TAGLN2, TAMM41, TANC2, TANK, TASOR2, TBC1D12, TBC1D16, TBCA, TBL1X, TCERG1, TCF12, TCF7L2, TFF1, TFRC, TGFB2, THADA, THRB,
TLK2, TM9SF4, TMEM63A, TMPO, TMSB10, TMSB4X, TNPO1, TOP1, TOP2A, TP53, TPM3, TPM4, TRA2A, TRAF3, TRAPPC9, TRIM25, TRIM37, TRIM56, TRIO, TRPS1, TSC22D2, TSEN2, TTC19, TTC3, TUBA1B,
TUBB, TUBD1, TUG1, TXN2, UBAP2, UBB, UBE2D2, UBE2E2, UBE3D, UBL3, UGDH, UNC45A, USO1, USP9X, UTRN, VAV2, VCL, VKORC1L1, VMP1, VPS35, VPS54, VPS72, VTI1A, WASHC5, WEE1,
WNK1, WWC1, WWC2, WWOX, XIAP, XPO1, XPO6, XYLT1, YWHAB, YWHAE, YWHAZ, YY1, ZBTB7A, ZC3H13, ZFAND3, ZFAND6, ZFHX3, ZFP36L1, ZFR, ZNF148, ZNF217, ZNF652, ZRANB3, ZSWIM6, ZZZ3
